CPC003 VCAP 24H-hexylcaine hydrochloride-10.0
Homo sapiens, Enrichr library LINCS L1000 Chem Pert

Set type: genes differentially expressed after treatment with a drug or compound
Resource: https://clue.io/

Up-regulated or higher (115):
HDGFL3, DDB1, NPEPL1, LHX1, PDE4DIP, LMO4, ASB4, MPZL1, ITGBL1, PSG3, VAMP1, DNAI2, CDC40, PMS2P3, MVB12B, TGM1, PRPF18, MDN1, HOMER2, AMPH, GPD2, IGKC, KCNMA1, SEC63, BTBD7,
KRT5, NRXN2, KDM4A, HNRNPH2, KLHL35, CCNB2, CDC42EP4, KRT31, PRKCH, CAD, MAGI1, SH2D3A, PRAMEF11, LILRA5, TM9SF1, PPIA, WASHC3, ITPR1, LGR4, COPS7B, CPD, HMBS, PRKX, FLNA, NPRL3,
DBP, BICD2, IGHM, REEP4, EPHX2, KLHL9, KCNS1, NPHS1, SMARCC1, ADAT1, KCNK15, GABBR2, C5, NUDT9, ASMTL, COMMD8, KHDRBS3, ARHGAP19, HOXB8, ALDH3B1, GNA11, PPP6R1, TNFRSF11B, ABCC6, UGDH,
TCP10L, TM6SF1, NPM1, TOMM34, KERA, MMP2, KHSRP, MYCBP, CPOX, KIF22, GNRHR, PRR16, SNX11, PPBP, HS3ST3A1, CMAS, GFUS, KAZN, SOS2, TPI1, SYTL2, DNMT1, TBC1D9, CHRM2, NR3C1,
CEP76, TAX1BP1, CHPT1, ATN1, RNF167, ATRAID, NRXN3, CAST, ARID4B, TAFAZZIN, PTGES, TAF4, XPNPEP1, TAPBPL, HGD

Down-regulated or lower (66):
GAR1 HADHB CD40 BAHD1 ZWILCH FAM163A CDK10 CMPK1 APOC1 NIPSNAP1 GRID2 VIPAS39 FSTL3 PLEKHJ1 ETV6 BTC RRN3 PLXND1 ESS2 APEH SMC3 BCAT1 ZWINT SEC61A2 CXCR3
CA12 KLHL21 B9D2 AKR1C1 SPP1 OR7C1 COL6A1 ILK IGFBP1 CNTLN KDM3A CPSF1 CALD1 ZNF83 DHRS9 RAE1 IGFBP2 BAMBI CPNE3 CDK1 AFF1 PDIA6 TIMELESS CACNB1 BEX4
CAPRIN2 RHEB CSNK1A1 CYLD SLC25A16 CAV2 RETREG2 ATG3 CAV1 APOA1 ZSCAN2 YJU2 CASP10 CTNNA1 DHDDS SNTB2
